Organism: Homo sapiens
Source: Harmonizome dataset PerturbAtlas Signatures of Differentially Expressed Genes for Gene Perturbations
Set type: gene perturbation
Association: gene-gene perturbation associations by differential expression of gene A following perturbation of gene B
Measurement: gene expression by RNA-seq

Increased expression (100):
- GORASP2 (golgi reassembly stacking protein 2)
- EIF6 (eukaryotic translation initiation factor 6)
- TOMM70 (translocase of outer mitochondrial membrane 70)
- CSE1L (chromosome segregation 1 like)
- MTHFD1L (methylenetetrahydrofolate dehydrogenase (NADP+ dependent) 1 like)
- CCT2 (chaperonin containing TCP1 subunit 2)
- CCT4 (chaperonin containing TCP1 subunit 4)
- ACIN1 (apoptotic chromatin condensation inducer 1)
- APEX1 (apurinic/apyrimidinic endodeoxyribonuclease 1)
- LRPPRC (leucine rich pentatricopeptide repeat containing)
- NOL7 (nucleolar protein 7)
- TRA2B (transformer 2 beta homolog)
- SAMM50 (SAMM50 sorting and assembly machinery component)
- ADRM1 (ADRM1 26S proteasome ubiquitin receptor)
- UTP6 (UTP6 small subunit processome component)
- DNAJA3 (DnaJ heat shock protein family (Hsp40) member A3)
- DNAJA1 (DnaJ heat shock protein family (Hsp40) member A1)
- CTPS1 (CTP synthase 1)
- DDX21 (DExD-box helicase 21)
- DRG1 (developmentally regulated GTP binding protein 1)
- GTPBP4 (GTP binding protein 4)
- PLK1 (polo like kinase 1)
- SRP68 (signal recognition particle 68)
- CCT6A (chaperonin containing TCP1 subunit 6A)
- SLBP (stem-loop histone mRNA binding protein)
- RCSD1 (RCSD domain containing 1)
- NARS1 (asparaginyl-tRNA synthetase 1)
- MRFAP1 (Morf4 family associated protein 1)
- RNF40 (ring finger protein 40)
- UBXN1 (UBX domain protein 1)
- HDGFL2 (HDGF like 2)
- PPP2CA (protein phosphatase 2 catalytic subunit alpha)
- SMC3 (structural maintenance of chromosomes 3)
- METAP2 (methionyl aminopeptidase 2)
- HSPA8 (heat shock protein family A (Hsp70) member 8)
- PES1 (pescadillo ribosomal biogenesis factor 1)
- RTCB (RNA 2',3'-cyclic phosphate and 5'-OH ligase)
- CLTA (clathrin light chain A)
- SRSF4 (serine and arginine rich splicing factor 4)
- NIP7 (nucleolar pre-rRNA processing protein NIP7)
- FASTKD4 (FASTK mitochondrial RNA regulator 4)
- MCM7 (minichromosome maintenance complex component 7)
- MCM6 (minichromosome maintenance complex component 6)
- SART1 (spliceosome associated factor 1, recruiter of U4/U6.U5 tri-snRNP)
- CCNB1 (cyclin B1)
- GNL3 (G protein nucleolar 3)
- ARFGAP2 (ARF GTPase activating protein 2)
- IMPDH2 (inosine monophosphate dehydrogenase 2)
- TARS1 (threonyl-tRNA synthetase 1)
- EIF4B (eukaryotic translation initiation factor 4B)
- LYAR (Ly1 antibody reactive)
- HNRNPF (heterogeneous nuclear ribonucleoprotein F)
- GTF3C5 (general transcription factor IIIC subunit 5)
- XAB2 (XPA binding protein 2)
- RARS1 (arginyl-tRNA synthetase 1)
- MRPS18B (mitochondrial ribosomal protein S18B)
- NOP53 (NOP53 ribosome biogenesis factor)
- DKC1 (dyskerin pseudouridine synthase 1)
- ABT1 (activator of basal transcription 1)
- PSMD6 (proteasome 26S subunit, non-ATPase 6)
- ATIC (5-aminoimidazole-4-carboxamide ribonucleotide formyltransferase/IMP cyclohydrolase)
- PFKP (phosphofructokinase, platelet)
- WDR3 (WD repeat domain 3)
- SNW1 (SNW domain containing 1)
- SAFB (scaffold attachment factor B)
- CCNA2 (cyclin A2)
- PSMD14 (proteasome 26S subunit, non-ATPase 14)
- ARCN1 (archain 1 coat protein complex I subunit delta)
- STIP1 (stress induced phosphoprotein 1)
- CRNKL1 (crooked neck pre-mRNA splicing factor 1)
- RRP1 (ribosomal RNA processing 1)
- RRP9 (ribosomal RNA processing 9, U3 small nucleolar RNA binding protein)
- RBM27 (RNA binding motif protein 27)
- MRPL18 (mitochondrial ribosomal protein L18)
- RSL1D1 (ribosomal L1 domain containing 1)
- ZC3H13 (zinc finger CCCH-type containing 13)
- CDC20 (cell division cycle 20)
- DDX50 (DExD-box helicase 50)
- MMADHC (metabolism of cobalamin associated D)
- UTP18 (UTP18 small subunit processome component)
- RHOG (ras homolog family member G)
- FARSA (phenylalanyl-tRNA synthetase subunit alpha)
- CCDC86 (coiled-coil domain containing 86)
- DHX30 (DExH-box helicase 30)
- DHX37 (DEAH-box helicase 37)
- MCMBP (minichromosome maintenance complex binding protein)
- GRSF1 (G-rich RNA sequence binding factor 1)
- EIF3E (eukaryotic translation initiation factor 3 subunit E)
- EIF3M (eukaryotic translation initiation factor 3 subunit M)
- PLRG1 (pleiotropic regulator 1)
- PNP (purine nucleoside phosphorylase)
- CDC5L (cell division cycle 5 like)
- NUP160 (nucleoporin 160)
- LRRC47 (leucine rich repeat containing 47)
- MRPS26 (mitochondrial ribosomal protein S26)
- PRPF6 (pre-mRNA processing factor 6)
- SNRNP40 (small nuclear ribonucleoprotein U5 subunit 40)
- NCAPH (non-SMC condensin I complex subunit H)
- EIF3D (eukaryotic translation initiation factor 3 subunit D)
- FTSJ3 (FtsJ RNA 2'-O-methyltransferase 3)

Decreased expression (100):
- FKBP5 (FKBP prolyl isomerase 5)
- ATP2A3 (ATPase sarcoplasmic/endoplasmic reticulum Ca2+ transporting 3)
- HSP90B1 (heat shock protein 90 beta family member 1)
- RAB21 (RAB21, member RAS oncogene family)
- CANT1 (calcium activated nucleotidase 1)
- BIRC5 (baculoviral IAP repeat containing 5)
- PLEKHB2 (pleckstrin homology domain containing B2)
- COLGALT1 (collagen beta(1-O)galactosyltransferase 1)
- ATP8A2 (ATPase phospholipid transporting 8A2)
- GALNT2 (polypeptide N-acetylgalactosaminyltransferase 2)
- RNF145 (ring finger protein 145)
- TM9SF3 (transmembrane 9 superfamily member 3)
- B4GALT5 (beta-1,4-galactosyltransferase 5)
- PIP4K2B (phosphatidylinositol-5-phosphate 4-kinase type 2 beta)
- FZD6 (frizzled class receptor 6)
- DDX6 (DEAD-box helicase 6)
- SLC7A5 (solute carrier family 7 member 5)
- ZBED1 (zinc finger BED-type containing 1)
- MTRR (5-methyltetrahydrofolate-homocysteine methyltransferase reductase)
- PDIA4 (protein disulfide isomerase family A member 4)
- PDIA3 (protein disulfide isomerase family A member 3)
- CDKN2C (cyclin dependent kinase inhibitor 2C)
- RMND5A (required for meiotic nuclear division 5 homolog A)
- SRPRA (SRP receptor subunit alpha)
- CDC50A (cell division cycle 50 P4-ATPase accessory subunit A)
- MCM3 (minichromosome maintenance complex component 3)
- BST2 (bone marrow stromal cell antigen 2)
- RPN2 (ribophorin II)
- BZW1 (basic leucine zipper and W2 domains 1)
- CNOT3 (CCR4-NOT transcription complex subunit 3)
- RNF26 (ring finger protein 26)
- UHMK1 (U2AF homology motif kinase 1)
- SARAF (store-operated calcium entry associated regulatory factor)
- NFE2L1 (NFE2 like bZIP transcription factor 1)
- KLF13 (KLF transcription factor 13)
- E2F2 (E2F transcription factor 2)
- ATP6AP1 (ATPase H+ transporting accessory protein 1)
- PTP4A2 (protein tyrosine phosphatase 4A2)
- DESI1 (desumoylating isopeptidase 1)
- NEK7 (NIMA related kinase 7)
- GRK3 (G protein-coupled receptor kinase 3)
- H2AZ2 (H2A.Z variant histone 2)
- MFHAS1 (multifunctional ROCO family signaling regulator 1)
- SLC7A1 (solute carrier family 7 member 1)
- KLHL15 (kelch like family member 15)
- AZIN1 (antizyme inhibitor 1)
- HNRNPA0 (heterogeneous nuclear ribonucleoprotein A0)
- TMED5 (transmembrane p24 trafficking protein 5)
- TNFRSF21 (TNF receptor superfamily member 21)
- NSD2 (nuclear receptor binding SET domain protein 2)
- TMBIM6 (transmembrane BAX inhibitor motif containing 6)
- ANP32E (acidic nuclear phosphoprotein 32 family member E)
- CALU (calumenin)
- TLE5 (TLE family member 5, transcriptional modulator)
- TLNRD1 (talin rod domain containing 1)
- ITGB1 (integrin subunit beta 1)
- HS6ST1 (heparan sulfate 6-O-sulfotransferase 1)
- SEC61A1 (SEC61 translocon subunit alpha 1)
- CHST2 (carbohydrate sulfotransferase 2)
- PSAP (prosaposin)
- EXTL3 (exostosin like glycosyltransferase 3)
- CLIC4 (CLIC family member 4)
- IGF2R (insulin like growth factor 2 receptor)
- UBL3 (ubiquitin like 3)
- GOLM2 (golgi membrane protein 2)
- NAA20 (N-alpha-acetyltransferase 20, NatB catalytic subunit)
- TFG (trafficking from ER to golgi regulator)
- ABI2 (abl interactor 2)
- NUCKS1 (nuclear casein kinase and cyclin dependent kinase substrate 1)
- FTL (ferritin light chain)
- SYPL1 (synaptophysin like 1)
- ATXN7L3 (ataxin 7 like 3)
- BTBD3 (BTB domain containing 3)
- CALM3 (calmodulin 3)
- ATP2B4 (ATPase plasma membrane Ca2+ transporting 4)
- ZNF664 (zinc finger protein 664)
- SLC1A5 (solute carrier family 1 member 5)
- GALNT6 (polypeptide N-acetylgalactosaminyltransferase 6)
- PIP4K2A (phosphatidylinositol-5-phosphate 4-kinase type 2 alpha)
- ITM2A (integral membrane protein 2A)
- CHD3 (chromodomain helicase DNA binding protein 3)
- BPNT2 (3'(2'), 5'-bisphosphate nucleotidase 2)
- CRKL (CRK like proto-oncogene, adaptor protein)
- SP3 (Sp3 transcription factor)
- SPRING1 (SREBF pathway regulator in golgi 1)
- DYNLL2 (dynein light chain LC8-type 2)
- ORAI2 (ORAI calcium release-activated calcium modulator 2)
- SKA3 (spindle and kinetochore associated complex subunit 3)
- DGCR2 (DiGeorge syndrome critical region gene 2)
- P4HB (prolyl 4-hydroxylase subunit beta)
- SFT2D2 (SFT2 domain containing 2)
- PTMA (prothymosin alpha)
- ATP2A2 (ATPase sarcoplasmic/endoplasmic reticulum Ca2+ transporting 2)
- DHCR24 (24-dehydrocholesterol reductase)
- MIDEAS (mitotic deacetylase associated SANT domain protein)
- CERS2 (ceramide synthase 2)
- SC5D (sterol-C5-desaturase)
- XIAP (X-linked inhibitor of apoptosis)
- APLP2 (amyloid beta precursor like protein 2)
- PPM1A (protein phosphatase, Mg2+/Mn2+ dependent 1A)

Gene set: Perturb_3212_KD_CNOT3_SRP117693
KD perturbation targeting CNOT3 in CCRF-CEM cell line (Study accession: SRP117693) (PerturbAtlas)
